# GSE199606_1_v_0_csf2_mouse

Organism: Mus musculus (genes given as human orthologs)
Source: Harmonizome dataset RummaGEO Gene Perturbation Signatures
Set type: gene perturbation
Association: gene-gene perturbation associations by differential expression of genes across RNA-seq samples from NCBI GEO
Measurement: gene expression by RNA-seq

ko 0h lung sex female strain c57bl/6n untreated time (h) 0 csf2ra / cells vs ko 72h lung sex female strain c57bl/6n treated ricin time (h) 72 csf2ra / cells (RummaGEO, )

Increased expression (321):
AAAS, ABCB1, ACTN1, ACTR3, ACVR1B, ADAM30, ADM, ADSL, AEBP2, AEN, AFG2A, AIMP2, AK2, AKAP1, AMBP, ANXA1, AOC2, AQP6, AREG, ASAP3, ASNS, ATAD2B, ATOX1, ATP6V0C, B4GALT5,
BATF, BAZ1A, BCL10, BCL2L10, BCL2L15, BCL3, BDKRB1, BHLHE40, BIN3, BIRC2, BLOC1S2, BMAL1, BRIX1, BYSL, CCDC122, CCDC86, CCL2, CCT3, CCT6A, CD14, CD320, CD80, CDKN1A, CH25H, CHIC2,
CLDN4, CLUH, CMSS1, CMTR2, CNBD2, CNBP, COMMD3, COXFA4L3, CRHBP, CSTB, CTPS1, CYP7B1, CYRIB, DAPP1, DAZAP1, DBN1, DCAF13, DCLK1, DDX20, DESI1, DIS3, DNAJC2, DNAJC25, DONSON, DOT1L,
DPH5, DTX4, DUSP5, E2F5, ECI2, EED, EEF1E1, EFCAB3, EFHD2, EIF3B, EIF3D, ELAVL1, ELOB, ENC1, ENTPD7, EPHA2, ERCC1, ETF1, FAM110C, FAM50B, FASTKD4, FGG, FKBP5, FSCN1, FST,
GARIN4, GFER, GNG13, GNL2, GNL3, GPR50, GPX1, GRXCR2, GTF2F1, GTF2F2, GTPBP4, HAS2, HAX1, HGH1, HIRIP3, HMGA1, HMOX1, HNRNPC, HNRNPH2, HP, HPRT1, IER5, IER5L, IFI27L2, IFI30,
IGF2BP2, IPO4, IRF5, IRF7, ISG15, ITGA7, ITGB1BP1, JUNB, KCNJ14, KLF10, KLHDC4, KRT16, KTI12, LCN2, LEO1, LIF, LITAF, LRG1, LRRC59, LUC7L3, MAB21L3, MAGOHB, MAK16, MAPKAPK2, MARCHF5,
MARCKSL1, MCAT, MDM2, MED11, MED7, METRNL, MMADHC, MORC3, MPHOSPH10, MRPL17, MRPL20, MRPL33, MRPL38, MRPL45, MRPL54, MRPS18B, MTMR11, MTNR1B, MYBBP1A, MYC, MYD88, NAA15, NEK6, NFKBIZ, NIFK,
NKX3-1, NLGN2, NMD3, NOAZFP, NOB1, NOC2L, NOL12, NOP10, NOP2, NOP56, NOP58, NPFFR2, NR5A1, NSMCE4A, NUBP1, NUCLEOLIN, NUP50, OSMR, PADI6, PAK1IP1, PDE12, PDLIM7, PFDN4, PGF, PHLDA1,
PHLDA3, PIN1, PINX1, PLAUR, PLIN2, PNO1, POC1A, POLR1A, POLR1E, POP1, PPP1R11, PPP2R2A, PPP4R2, PPRC1, PRMT2IP, PRMT3, PSMD10, PSMD8, PSPC1, PSRC1, PTGES, PTGS2, PTP4A1, PTPN2, PTPRN,
PWP1, PWWP2A, PYROXD1, RAMP3, RASSF1, RCAN1, RGS16, RGS8, RHBDF2, RHOC, RHOD, RHOU, RIN1, RLIM, RND3, RNF149, RNH1, RNPS1, RPF2, RPL12, RPL19, RPL32, RPL7L1, RPP38, RPS2,
RPS27L, RRAD, RRBP1, RRP12, RRP15, RRS1, SAC3D1, SACK1G, SARNP, SBNO2, SDF2L1, SEC24B, SERTAD1, SFPQ, SH3PXD2B, SLC16A3, SLC19A2, SLC26A1, SLC32A1, SLC35B1, SLC39A11, SNX7, SOCS3, SPEM3, SPMIP1,
SPRYD4, SRA1, SRM, SRSF3, SRXN1, ST3GAL4, STEAP4, STING1, STRAP, SYCP1, SYT12, TAF1D, TC2N, TCERG1, TENT2, TERB2, TGIF1, THAP1, THOC1, THOC6, THYN1, TIMP1, TMEM120A, TMEM268, TMEM95,
TNF, TNFRSF11A, TNFRSF12A, TNFRSF9, TNFSF11, TPCN2, TRA2B, TRMT13, TRMT61A, TRNAU1AP, TSR1, TUBA1C, TXNRD1, U2AF1, UCK2, USP26, UTP14A, UTP18, UTP3, VMP1, WDR43

Decreased expression (299):
ABCA2 ABCD1 ACKR4 ACTR8 ADAMTS10 ADCY5 ADD1 ADD3 ADGRA3 ADRB1 AGO1 AHNAK ALCAM ALDH6A1 ANGPTL2 ANKRD44 ANKRD63 ANKS1A ANPEP AP2B1 APLP2 APMAP ARF3 ARHGAP21 ARHGEF18
ARHGEF38 ARID1A ARID2 ASB13 ATOSA ATP2A3 ATP6AP1 ATXN1 B4GAT1 BCAM BCL11B BCL9L BMP3 BRD3 C1orf216 CADM1 CCDC82 CCND2 CDC37L1 CDH16 CENPB CEP15 CEP68 CERS4 CERT1
CHD3 CHD6 CHP2 CHPT1 CHST3 CLASP2 CNOT6L COLEC10 CPLX2 CPM CREBL2 CRIM1 CTDSP1 CTSF CX3CL1 CYP11A1 CYP19A1 DHDH DICER1 DPP4 DUSP19 DYNC1LI2 DYNLL2 DYRK1B DYRK2
EFCC1 EHMT1 EIF4EBP2 ELOVL5 EML1 ENHO ENPP5 EOMES EPB41L3 EPHX1 EPM2A ESM1 EVA1B EXD2 EXPH5 FAIM2 FAM149B1 FAM178B FAM184A FAM78A FCHSD2 FGF1 FGFR3 FHL1 FYCO1
FZD2 GAB3 GANC GDF10 GGCX GIMAP8 GLB1L2 GLE1 GLIS2 GLTP GPR155 GRTP1 GSG1L GTF2I GUCY1A2 HACD3 HES2 HEY1 HLA-DQA1 HNRNPUL2 HP1BP3 HPCAL4 HYKK IDS INPP5A
ITK ITPR1 JMJD8 JUP KCNF1 KCNIP4 KDR KIAA0232 KIAA1217 KIAA1671 KIF16B KIFC3 KMO KMT2D LAMC1 LANCL1 LBH LEF1 LFNG LRP6 LRRC17 LTBP4 LYSMD2 MACROH2A2 MAGI2
MAMLD1 MAN2B2 MANSC1 MAP4 MAPK3 MARCHF2 MAT2B MAVS MEGF6 MEGF8 METTL24 MGAT1 MMP15 MPV17L MTSS1 MTSS2 MXI1 MYH15 MYO6 NAALAD2 NCSTN NFIX NHLRC2 NIPA1 NPR1
NUDCD3 OCIAD2 OR51A7 OSBPL5 OXR1 P3H2 PAIP2 PANK1 PCDHAC1 PCDHB2 PCMTD1 PCMTD2 PCNT PDK1 PDZD7 PER3 PGR PHACTR2 PHLPP2 PI4KB PIEZO2 PIK3IP1 PIK3R1 PIK3R4 PIP4K2B
PLAGL1 PLCE1 PLEKHA2 PLEKHB2 PNKD PPM1L PPP1R14A PPTC7 PRDM16 PRKCQ PRR12 PTPN3 PTPRF PURA RASSF3 RBL2 RDM1 RERE RERG RFLNA RFTN2 RGS9 RHOBTB1 RILPL1 RNASE4
SCAI SCAPER SCN3A SCRN1 SEC14L3 SESN3 SETD1B SETD3 SFXN3 SLC13A4 SLC17A2 SLC22A23 SLC44A2 SLC48A1 SMAD6 SMAD9 SMARCA2 SNTB1 SOX13 SPECC1L SPNS1 SPRED2 ST3GAL6 STBD1 STEEP1
STX7 SUN1 SVIP SYNE2 SYNM TCEANC2 TEF TET3 THBS3 THRA TIMP2 TM7SF3 TMEM117 TMEM245 TMEM260 TMEM50A TMEM59 TMEM94 TNFSF12 TNS3 TRAPPC11 TRIM35 TRPC6 TSC2 TSPAN12
TSPAN2 TTC38 TUBB4A TXNDC16 UBN2 ULK2 USF3 USP46 VEPH1 VSNL1 WNT2B WWP1 ZBTB14 ZC3H7B ZGPAT ZKSCAN1 ZNF12 ZNF318 ZNF532 ZNF652 ZNF664 ZNF697 ZNF704 ZNRF3

Study: GSE199606
Link: https://rummageo.com/term-search?q=GSE199606
